CRCGN014_HEPG2_24H:A10
Homo sapiens, Harmonizome dataset Carcinogenome Chemical Perturbation Carcinogenicity Signatures

m-phenylenediamine.2hcl 40.0 um perturbation at 24 h in HEPG2 (Carcinogenome)

Set type: small molecule perturbation
Association: gene-small molecule perturbation associations by differential expression of gene following small molecule perturbation
Measurement: gene expression by L1000 assay

Increased expression (207):
PPARG MSRA CXCL2 CARMIL1 PLCB3 GATA3 LCN2 PNKP EAPP AMDHD2 MLLT11 BLMH PRKCQ PLS1 CIAO3 ABCC5 MNAT1 NR3C1 MOK E2F2 ADGRE5 PFKL CASP2 EPHB2 HDGFL3
CHMP6 KLHL21 UBQLN2 VAV3 IKBKE KLHL9 PMM2 DYNLT3 MICALL1 HLA-DMA PIH1D1 MYLK GALE CEBPZ ANO1 PGPEP1 PLSCR1 FZD7 INTS9 CRTAP ASXL2 NANOS2 NR1H2 STIMATE CYCS
OSGIN1 TIMM22 ABHD6 APOL1 FOCAD CPPED1 SLC35H1 ALDH4A1 LOC122526780 GALK1 CASP10 DRP2 DNAJB2 GLTP PRR15L GCDH TRMT61B SMAD3 INCENP CYP46A1 NUP133 DENND4A SLC75A1 CHN1 AFTPH
CDC25B CCKBR CBR1 CLCN7 IL3RA GADD45G MSRB1 DOC2B KIF5C ATAD3A DDX42 CLBA1 SLC17A2 ATP8B2 YIF1B ADM2 PKLR MDM4 FABP1 UGT1A10 POLR3D ANKFY1 DYNC1I1 COL5A1 LGR5
NCLN BHMT KCNH4 AGL POLDIP2 JRKL AMN APBA1 MELTF POMT2 MED13 ARFRP1 ACSM2A EYA3 ERBB4 NR1I3 KCTD17 TRIM25 GAST PSTPIP1 MRM1 DLL3 GPR27 EMX1 DHX29
F7 IL2RG DDC TCF12 SLCO1C1 RAX KNG1 ABCC6 DYRK3 BCL7A THOC6 ACADS B4GALT5 CFHR3 KLF2 CGB8 CKAP2 CYP7A1 AP1B1 PTPRD PAAF1 EMID1 ANKRD46 CPQ ATG2A
AQP2 IKZF1 PGM1 BAAT ACP6 PIP4K2B EPHA3 NKX2-8 MECOM SYTL3 MTM1 FABP6 SLC28A1 HMGCS2 BLCAP PRB3 SYNRG CCL24 SETD3 MCPH1 SPTBN5 RAPGEF1 GDPD5 ZEB2 EVX1
CEBPE SERPINC1 ITGA6 GFER NEDD4 PPP2R1A MATN1 CDADC1 PHLPP1 SLC38A6 WRN SV2A CTIF IRF2 RANBP3 UGT2B4 ANKRA2 ABCB6 NPPA DDHD2 GRK1 HACL2 PTPRT ABR GPER1
SLC25A1 CLDN14 GMDS PARP3 MEIS2 NOCT RTEL1

Decreased expression (129):
IARS2, POLR2I, CDC20, TSPAN4, THAP11, KDM3A, CNDP2, DSG2, FBXL12, SLC35A1, VAT1, NUP85, GTPBP8, HACD3, ACOT9, PEG10, TIMM9, RPIA, DHRS7, PLK1, HSD17B11, MRPS16, C2CD5, ISOC1, TRIB3,
PPP2R3C, ABL1, TNFRSF21, LAP3, NCK1, DNM1L, ITFG1, ZDHHC6, FIS1, ST6GALNAC2, SCAND1, CHMP4B, ZW10, NGRN, TWF2, SLC5A6, MRPS2, ZNF586, DNTTIP2, SLC7A5, TBCB, NVL, ZNF146, CAB39, LYPLA1,
TES, NDUFB4, SLC35F2, TM9SF3, DCK, HMGCS1, PTPRK, COX6B1, UTP3, CNBP, PRDX4, GNAS, TOR1A, CNIH4, TOMM34, EMC3, CTSD, PPCS, RPF1, S100A14, ARPC5L, HSPE1, ELOVL6, ERC2, CKLF-CMTM1,
GOLT1B, YME1L1, TARBP1, ADI1, TLCD3A, PSENEN, DDX19B, JPT1, EXOSC8, LDHD, ZFAND1, RRP12, MYD88, IER3, GPR18, NFU1, CRABP1, SS18L2, ATRAID, PKIG, PELO, VWF, LSM2, TCFL5, NDUFV2,
PLAAT3, GTF2H5, SDHAF1, RAB9A, PECR, SLC38A2, MAPK13, CD320, LSM3, GNPAT, HIF1A, LOC124907782, ASDURF, UPP1, GOLGA6L9, BUD31, OARD1, HSPA5, RTCA, MCAT, DTD1, ARHGAP29, PTGFR, AHCY, TBC1D8,
TMPRSS3, TTC13, EIF4EBP3, EMC7
